SLC2A1
Homo sapiens, Harmonizome dataset LINCS L1000 CMAP CRISPR Knockout Consensus Signatures

solute carrier family 2 (facilitated glucose transporter), member 1. This gene encodes a major glucose transporter in the mammalian blood-brain barrier. The encoded protein is found primarily in the cell membrane and on the cell surface, where it can also function as a receptor for human T-cell leukemia virus (HTLV) I and II. Mutations in this gene have been found in a family with paroxysmal exertion-induced dyskinesia. [provided by RefSeq, Apr 2013] (NCBI Entrez Gene Database, 6513)

Link: https://ncbi.nlm.nih.gov/gene/6513
Set type: gene perturbation
Association: gene-gene associations by differential expression of gene A following perturbation of gene B
Measurement: gene expression by L1000 assay

Increased expression (250):
AKR1C3, TLR4, DKK1, XIC, S100A8, CASP10, SELENOP, AKR1C2, POU2AF1, AKR1C1, DSG3, ALDH1A1, CDCA4, CXCL14, MARCKS, LTF, SERPINA1, SPRR1B, KRT6A, CPA3, ADD3, ITGA6, MFAP5, RGS5, GLUL,
FAM3C, CEACAM5, MAFB, MTCL1, SCD5, RBBP8, DLG1, OPHN1, MERTK, S100A9, S100A12, MMP7, DMXL2, SLPI, SCGB2A1, PLXNC1, AKR1B10, SPRR1A, KRT23, ACKR3, MECOM, IKZF1, BEX1, PAK1, CHST15,
TP63, C4BPA, TFF3, TCF4, EMC2, TXNIP, TNFSF10, MET, IMPA2, CDK5R1, ADM, NIPBL, NEFM, GNAI1, NCK1, KRT17, PELI1, SCGB2A2, LGALS13, MGP, TCN1, RPS6KA5, JCHAIN, TNFRSF17, CCN2,
SERPINB5, RHOH, PNISR, TRIM29, ZNF423, LYZ, OLFM4, SCGB1D2, SLC39A6, TSPAN7, RGCC, LEF1, DUOX2, SPRR3, OLFM1, SFRP1, KRCC1, CD14, PTCH1, CSTB, SPINK1, F5, PHACTR2, FYB1, SLC6A14,
CEACAM6, ERAP2, ASXL2, MZB1, MYOF, TFF1, RUFY3, MAN2A1, KLF5, FBXW7, EPB41L3, PLPBP, KMT5B, CEL, SKP2, CHST2, KRT16, ATP6V1C1, IKBKE, ADAM10, HBB, DICER1, GNAQ, IFNGR1, CASP2,
TIAM1, ACSL1, INPP4A, IVNS1ABP, KRT6B, ZNF638, VSNL1, BACH1, SEC14L1, FUT8, RASGRP1, CLCA2, AHNAK2, GRIA2, ALG8, FLI1, SULT1C2, DST, THAP9-AS1, FZD10, BAZ2B, HMGB1, MTUS1, KCNJ2, APOD,
LY96, ELANE, ITGA4, SOX11, F2RL1, NTS, TJP2, PJA2, CEACAM7, ADAM28, RCAN1, CANX, DNAJB6, DDAH1, KRT15, LAIR1, IRAG2, PPP4R3A, UBE2D1, CUX1, CLEC2B, MYH10, CAV1, MSANTD2, FHL1,
ARL4A, KRT5, TMEM260, APOBEC3A, SLAMF7, FUCA1, ANP32E, HK2, KLF13, CEMIP, TNFAIP8, TRIM22, CXCL13, SLIT2, RHOB, ELP1, ST6GALNAC2, SLC20A2, PLPP3, EXOC5, MYCN, PTHLH, TIMP3, EIF5, MUC5B,
PUM2, MUC4, TBC1D9B, CAST, PRDX2, GCNT3, TCERG1, CASP1, DCK, SLC26A2, PGF, KPNB1, GIMAP4, SERTAD2, PIGR, TBC1D1, FIS1, MPP1, GPATCH8, ZNF117, MS4A1, KLF4, TMT1A, PLCB4, CYTIP,
RSF1, TRAPPC8, PLK2, ATXN7, ACYP1, EMP1, PELI2, MORC3, ANXA3, DIPK1A, LAMA2, SPRY1, RSRC2, MNAT1, CES3, MRPS30, WEE1, HEBP2, CKS2, GPER1, UBXN4, HNRNPH2, SRSF1, ZNF22, PDE4DIP

Decreased expression (250):
RPS4Y1, BST2, IFI6, TFPI2, MDK, NIBAN1, AMIGO2, KRT8, AQP3, NPY, YTHDF1, KDM5D, MT1M, DHRS2, JMJD6, ARID4A, ACP3, PON2, HERC5, KRT7, LTBP2, SRPX, CAMK2N1, WT1, CDKN2C,
MX1, HCRT, NEFH, ARHGAP6, TCF21, TPM2, EIF1AY, VCAM1, DEGS1, SERPINB6, CCNF, ABCC4, NPTX2, IRF7, GMPR, SORBS3, RAMP1, ZYX, EIF5A, CPM, HS2ST1, RNF167, TFRC, PMEPA1, NETO2,
SKIC8, IFI44, ALOX15B, DIRAS3, NBL1, DDX3Y, CRIP2, TGFB1I1, LGALS1, ANPEP, KIF2C, C1orf115, GNG11, FOXL2, DHCR24, IFI35, MSMB, BCHE, PTMS, NDUFA9, COL9A2, PDLIM4, CYCS, IGFBP2, PUF60,
KLK3, PPP1R16B, HERC6, LCP1, FHOD1, IFIT1, MAOB, EMILIN1, GSTT2, CDKN1A, GATA6, CHMP4A, GREB1, TRAF4, BCAT2, SIK1, IFI44L, FTH1, TPM4, DCXR, MEIS2, POGLUT2, JUNB, BRINP3, MLF1,
ENO3, CADM1, FOSB, LAGE3, WWTR1, CHCHD7, TSPAN12, MLF2, TMX4, RGS2, NHS, UROD, TSPAN8, GATA4, LY6E, TEAD4, IGSF3, JPT1, C1R, DDX11, TGFBI, PHLDA2, SLC1A1, COCH, PDLIM2,
LCMT1, IGFBP5, SLC22A3, APOBEC3G, PCSK1N, RAB13, FLNA, ISG15, AKAP12, BAALC, NDP, CYB5A, DHTKD1, MXRA7, PRKCA, FGFR1, TCEAL2, ZBTB16, NAXD, CTSW, EEF1D, SGCB, NR2F1, COMT, SLN,
PRAME, HSD11B1, DDX42, ZFPM2, KLK2, PCOLCE2, NVL, SHC1, ADI1, BAD, BCL3, ZDHHC8BP, IL13RA1, UCHL1, FASN, FAM107A, VEGFA, PRSS21, SGCE, WTAP, NUDT4, UBR7, TMPRSS2, NARF, NUP85,
LGALS3, CDH2, ATP6AP1, PPP1R3C, SYBU, SLC43A3, NR4A1, NELL1, PLD3, ACSF2, DFFB, PDZRN3, PHKG2, SSBP2, PLGRKT, DKK3, TCIM, TMSB15A, BLTP2, CD9, PRKD1, KLHDC8A, MAPKAPK5, MICALL2, ZNF331,
HSPA1A, QSOX1, MB, PPDPF, NPR1, P3H4, BCAP31, GUCY2C, FSCN1, MAGEA3, TRIM28, PLP2, DNALI1, ALDH4A1, PIR, SERPINE2, PRKAR2B, SELENOW, SERPINH1, RAB20, TUFM, AKR1B1, PFKFB3, ACAT2, SLC4A3,
HILPDA, GPX1, RAB29, FKBP10, ATF3, DDT, PRR13, ITM2C, NINJ2, TNNT1, CHAC1, DLK1, NUSAP1, GGCT, TBL1X, KANSL2, NENF, THAP11, AKR7A2, RNF114, PPP1R13B, ITPR1, FOSL2, SYNPO, SIM2
